Organism: Homo sapiens
Source: Enrichr library L1000 Kinase and GPCR Perturbations
Set type: genes differentially expressed after knockdown, knockout, mutation or overexpression of the named gene
Resource: https://clue.io/

Up-regulated or higher (300):
NYX RAB28 GDF15 AGR2 FAM76A SLC5A7 SP2 TAF6 SLC4A5 HNF1A LOC100505870 ZNRF4 SYT12 PAK1 NUDT9 PBOV1 GPR45 SH2B1 SERGEF SENP6 FRMD4B LOC441204 TGFBR1 KCNC4 RASA1
HMGA2 LOC100131510 RPL37 PSG11 HEXA-AS1 ADGRB3 OGFR INO80D GRTP1 TPT1 NUP188 CUX1 BAIAP2 ZNF287 SLC25A31 ADCK2 CYTH3 POLR2J2 IRS4 SEMA4G CFAP410 UBC KIF3C LOC92249 ADGRE1
ACRV1 MAGEA8 KRT19P2 TRPC5 ZNF280A KRTAP4-7 ACOX1 ERBB3 TBX4 CELF1 ADAM22 MCPH1 HDAC6 VCPIP1 ZBTB33 KLHL11 ANKMY1 RFPL2 SNAP25 SEC24B CAMKMT SLC66A3 CCT8L2 ZNF154 CRHR1
EFNA2 MTMR8 DYNC1I1 RAPGEF2 CCDC22 RPL19 LMTK2 HLA-DOA MCM3AP METTL9 CFAP46 LOC100505960 RPS6KA6 MOCS3 IL5 AP5Z1 ZNF268 KCND3 NUP214 ARHGAP24 KIR3DX1 GNRHR GUCY2D SLC35F5 KCNA10
RPS24 NEURL1 SH2D3C AAK1 ZSCAN12 PVT1 UTRN CIB2 GTF2I TEX28 ZNF821 ALOXE3 TAPT1 KCNA4 AFF4 NUMA1 DCHS2 ZNF839 PHF14 KCNJ9 PPT2 ZNF205-AS1 NEUROD4 MTNAP1 VPS26C
ZNF236 PACRG CSF2 POU2F1 SCAND2P SYDE1 FGF12 RAB6B SGCB DRD2 CHRNB4 ZKSCAN5 ZNF355P CDC14A CFAP74 GPR68 IKZF1 AURKC MAGEB4 GP6 OSBPL10 MAPK14 TAF6L PROZ PILRB
SOX12 GNAT3 HS3ST3B1 HYDIN SEMA4F HOOK2 MFSD6 BFSP2 KAT2A FRAS1 ARHGAP1 CELF3 VPS53 AGTR2 FOXF2 CDS1 SRC RPS13 LRRC37BP1 PPP4R3B RHBDD3 SLC6A11 H1-6 HES2 TAS2R14
ESR2 CCNG2 DUS2 ZNF81 PCDHA2 EXOC7 ABCF2 TEDC2 NEU2 STEAP4 RAVER2 LOC100130331 SLC12A4 JPH2 RAB11FIP2 IFNA6 ZNF174 KPNA5 PRDM16 CR1 TGFBR2 RPS14 NECAB3 TUBG1 ELAC1
CYLC1 ADM2 GAB1 MCF2 IKBKE TSLIG2 LTB4R PCDHB1 CDIP1 PPP1R7 HOXC13 ERC2-IT1 ANGPTL8 DOP1B RPS3A XYLB DOCK9 SNTB2 ZBTB40 LINC00837 PPEF2 ADAMTS12 ZNF614 ZNF780B NMUR1
RPL7 GALNS CHRNB3 ROS1 KRT33A SATB1 PRSS1 ATF7 SLC4A8 IL17A H2AC4 CCDC144A CDH4 NCK2 PDPR TRPC3 LCMT2 IFNA1 PKD2L2 EXOG STAT2 TNR ADGRV1 LSS SPRED2
RPL21 INSL6 KRT34 CEBPA PGCKA1 FOXI1 PSKH1 UBOX5 HNRNPH1 GRB10 KRTAP5-8 SEL1L SLC39A9 PKD2L1 SCAI MTRF1L ZNF442 SLC25A6 FBXL18 LFNG MASP1 DRD3 SCN2B H2AX ZNF221
RGS12 L3MBTL1 PCDHA5 VN1R1 TSSC4 RPS27A THAP9 IL9R TUBB1 KCNK15 PKIG PCM1 PTPN21 LIMD1 PFN1 EPN1 OTUB2 C5 UBIAD1 GARNL3 BPY2 MORC1 SLC25A30 KIAA1654 SLC7A4

Down-regulated or lower (300):
ACADVL, ACHE, ACSL3, ACSM5, ACTR2, ACVR1B, ADAM18, ADAM23, ADAMTS8, ADCY10, ADRB1, AGXT, ALG5, AMIGO2, ANGEL2, AP1B1, ARFIP2, ART3, ART4, ATG4B, ATOSB, ATP4B, ATXN1, AUNIP, B4GALT7,
BAZ2A, BCAR3, BCAS2, BEGAIN, BOK, BTBD7, BTG4, C14ORF56, C2orf68, C3orf36, CAMK4, CAPN2, CARM1, CCDC106, CCDC134, CCDC28B, CCDC57, CCDC85B, CCZ1, CD80, CDHR1, CDX2, CEACAM3, CEBPE, CEP63,
CHCHD3, CHEK2, CHRNA6, CIAPIN1, CLN8, CNGB3, COL19A1, COLEC10, COPE, COPS8, CRABP2, CRADD, CRYBA4, CRYBB2P1, CRYGB, CRYGC, CSRP1, CYP7B1, CYRIB, DAPP1, DDAH1, DDX46, DDX47, DERA, DNA2,
DNAJC8, DNASE1L1, DOC2A, DPH5, DTYMK, DUSP4, EMILIN1, ETV3, EVX1, EXOC6B, EYA3, F2RL3, FAM131A, FAM90A1, FANCA, FBP2, FEM1C, FGF16, FGF22, FIRRM, FLI1, FMO6P, FOXL1, FOXM1, FOXN1,
GABRR2, GAL3ST4, GAP43, GCM1, GDAP1L1, GEMIN7, GFER, GIPR, GPC4, GPR107, GPR32, GRIN2B, HAND2, HMG20B, HNRNPL, HOXB8, HOXD9, HTR6, HUWE1, IDH1, IGHG1, IL19, IL36A, INSRR, ISG20L2,
KIF15, KIF21B, KIF24, KLHL20, KRTAP5-9, KRTAP9-9, LAGE3, LGALS9, LILRB1, LIM2, LINC00652, LOC100130741, LOC100294145, LOC145678, LOC646934, LOC729799, LPGAT1, LRRC75B, LY96, MASP2, MATN1, MED27, MED8, MOB1A, MRE11,
MRPL20, MTRR, MYF6, MYOZ1, NAA80, NCAPH2, NCKIPSD, NCLN, NDEL1, NDUFA5, NDUFA9, NF2, NOP16, NPAS1, NPR2, NPY2R, NSFL1C, NSL1, NT5E, NUDT1, NUP50, NUP54, OAZ1, OPRL1, OR2H2,
OR7C1, ORC1, OTUD7B, P2RX2, PCSK6, PDE10A, PDE7B, PHF8, PIAS1, PIK3C2G, PLAA, PLAAT2, PLAT, PLEKHA5, PLEKHM1, PMS1, POFUT2, POLM, POU3F1, POU6F1, PPAT, PPP2CB, PQBP1, PRAMEF11, PREX2,
PRPF4, PRR4, PSMC1, PSMC3IP, PTGIR, PTPN1, PTPN22, PYHIN1, QTMAN, R3HDM1, RAD21, RAD51, RAD51AP1, RBBP6, RBFA, RFTN1, RGR, ROR2, RORB, RPL9, RPLP0, RPS23, RREB1, SBNO1, SCGB2A1,
SCN5A, SDC1, SEC24D, SFI1, SH3BP1, SHB, SHOX, SIRT5, SLC22A1, SLC38A1, SLC4A7, SLC5A4, SLC5A5, SLC6A5, SLC9A2, SLC9A3, SLCO5A1, SMAD6, SMG7, SMO, SOCS3, SP3P, SPART, SQSTM1, SRPRA,
SSH1, SSTR1, ST3GAL4, STARD7, SUOX, SUPT3H, SUSD5, TACC1, TAT, TBC1D15, TBCE, TBX10, TCP11, TERF2IP, TFAP4, TFEB, TH, THAP10, TIMELESS, TIPRL, TM2D1, TMEM238L, TNFRSF10D, TNKS, TONSL,
TPM3, TPMT, TRAF3IP3, TRIM2, TRMO, TRMU, TSGA10, UBE2D4, UBE3A, UCHL5, UCP3, USP19, USP39, USP9Y, VENTXP1, VGLL4, VHL, VIP, VPS50, WAS, WNT10B, ZBTB25, ZNF175, ZNF22, ZNF41

Set: CHEK2 knockdown 96h HCC515
